# IL11RA

Organism: Homo sapiens
Source: Enrichr library LINCS L1000 CRISPR KO Consensus Sigs
Set type: genes differentially expressed after knockdown, knockout, mutation or overexpression of the named gene
Resource: https://maayanlab.cloud/sigcom-lincs/#/Download

Up-regulated or higher (245):
A2M, ABCA8, ABCG2, ACKR1, ACOX2, ADGRF5, ADGRG2, ADGRL4, ADH1B, ADIPOQ, ADIRF, AGTR1, AIM2, AKAP12, AKAP8, AMDHD2, ANOS1, AOC3, AP1S2, APOC1, APOC2, AQP1, ARHGEF3, ARHGEF6, ARMCX3,
ASPH, ASS1, ATF3, ATG5, BST2, C1S, C3, CALCRL, CARTPT, CAV1, CCL19, CCL20, CCL8, CCN3, CCNC, CD34, CD36, CD40, CD93, CD99, CDH5, CEBPA, CES1, CHN2, CHRDL1,
CLCA4, CLDN5, CLEC1A, CLEC2B, CLEC3B, CLIC2, CLIC4, CNN1, COG7, COL15A1, COMMD10, CP, CPVL, CRABP1, CREM, CTTN, CXADR, CXCL10, CXCL13, CXCL14, DCLK1, DCPH1, DEPP1, DES, DMTF1,
DNAJA3, DUSP5, ECM2, EDNRB, EGR3, ELL2, EMCN, EMP1, ENPP2, EPS8, FABP4, FABP5, FCGBP, FGF13, FHL1, FOXO1, FRS2, FRZB, GBP2, GCNT3, GIMAP4, GIMAP5, GIMAP6, GLA, GLRX,
GPC3, GRB7, GYPC, HBP1, HEY1, HNMT, HPGD, HSD17B6, HSPB8, ID3, IFI27, IFI44, IFI44L, IFIT1, IFIT3, IFNGR1, IGF1, IKZF1, IL33, IRF8, ISG15, ISG20, ITIH5, ITM2A, JAM2,
KCNJ8, KDR, KRT15, KYNU, LAMP3, LDB2, LIMS1, LMO3, LPAR6, LSM5, LUM, LXN, LY96, LYVE1, MAD2L1BP, MAL, MAOA, MECOM, MEOX2, MFAP5, MGP, MOCS2, MPPED2, MX2, MXI1,
MXRA5, MYH11, NFKB2, NID1, NIT1, NPM1, NPY1R, NRN1, NUDT9, OAS1, OLFM1, OLFML2A, ORC1, P2RY14, PALMD, PCK1, PCSK5, PDE2A, PDGFD, PDLIM3, PIEZO2, PIGB, PIGP, PIR, PITPNC1,
PLA2G2A, PLAT, PLAU, PLIN1, PLPP1, PLSCR4, PLVAP, PMP22, PPARG, PRPH, PTGS2, PTK2, PTPRM, RAB9A, RAMP3, RAPGEF5, RGS5, RNF14, RPS6KA3, S1PR1, SELE, SELENOP, SEMA3G, SERPINB9, SERPINF1,
SERPING1, SFRP4, SKAP2, SLCO2A1, SMPDL3A, SNAP25, SNCAIP, SPARCL1, SPON1, SPRED2, SPTBN1, ST6GAL1, STK17A, STMN2, STN1, STOM, SV2B, TBX3, TCIM, TCTA, TEK, TFPI, TGFBR2, TGFBR3, TIMP3,
TLR4, TMEM100, TMEM140, TNC, TNFSF10, TRIM22, TSC22D1, TSPAN1, TSPAN31, TSPAN7, UGT2B28, UQCRC2, VAMP7, VEGFA, VSNL1, WDR7, XAF1, YIPF6, ZDHHC6, ZNF277

Down-regulated or lower (250):
AAMDC, ABCA2, ABCC5, ABHD2, ACAT2, ACSM3, ACTN1, ADAM9, ADGRG6, ALCAM, AMOTL2, AMPD3, ANXA3, ANXA6, APMAP, ARG1, ARHGAP22, ARPP19, ATG2A, ATP2A3, AURKB, AUTS2, BASP1, BGN, BLNK,
BPI, CA12, CAMP, CBX5, CCNF, CD9, CDC42EP3, CEACAM6, CEACAM8, CHD7, CIT, CKAP4, CLC, CLEC11A, CLIC3, CLIP2, CLNS1A, COL16A1, COL1A2, COL4A3, COL5A1, COL9A2, CORO1A, CRISP3, CRISPLD2,
CTSV, CTSZ, CUEDC1, CX3CR1, CYBB, CYFIP2, CYP4F3, DACH1, DAPK1, DDAH1, DEFA4, DEFB1, DHCR7, DLK1, DVL1, EIF1AY, EIF5A, ENG, EPB41L4B, EPN2, EPS8L2, EREG, EXPH5, FADS1, FBN2,
FCN1, FGFR3, FJX1, FLRT3, FOXC1, FTH1, FXYD2, G0S2, GALNT10, GALNT12, GATAD2A, GATM, GPM6A, GPSM2, HAMP, HIP1R, HNRNPA0, HNRNPH3, HOMER3, HOXC10, HTRA1, IFT122, IGFBP1, IMPA2, IPO13,
ITGAE, JMJD6, KANK1, KCNJ16, KDM5D, KIF1C, KLHL21, KLK11, KLK5, KMT2B, LAMA5, LAMB1, LAMP5, LCN2, LDHB, LMNB2, LOXL2, LPAR2, LRIG1, LRRC15, LTBP3, MAP3K5, MAP6D1, MAP7, MBP,
METRN, MGAM, MGLL, MINK1, MLC1, MMP1, MMP7, MOK, MPRIP, MS4A3, MSL2, MTCL1, MXRA7, MYBL1, NACC2, NAV2, NBEAL2, NBPF10, NELFB, NFATC3, NKX2-2, NOTCH1, NSMF, NXN, OLFM4,
P3H2, PAIP2B, PAK1, PCDH9, PCP4, PDGFC, PDGFRA, PDZD8, PDZK1IP1, PEG10, PFKL, PKM, PLBD1, PLCB4, PLEKHB1, PNMA2, PNMA8A, POLG2, POU2AF1, PPM1H, PPP1R9A, PRAME, PRG2, PRKCA, PRKCI,
PROS1, PRPF4, PRRC2B, PSMD2, PTK2B, PTK7, PTMS, PTX3, QDPR, RAB40B, RIPK4, RPS4Y1, RRAGA, RRBP1, RRS1, RTN3, RUBCN, S100A12, S100A8, S100P, SCD, SCG5, SEL1L3, SEMA4D, SERPINB2,
SERPINE2, SF1, SIK1, SLC39A4, SLC3A1, SLC7A5, SORBS3, SORL1, SOX12, SOX9, SPATA20, SPINT1, SPINT2, SQLE, SRC, STIP1, SYNGR3, SYNJ2, TBL1X, TESC, TFPI2, TGFA, THAP12, TIMM22, TLE4,
TMEM63A, TNK2, TNNT1, TOB1, TPD52L2, TRIM28, TSPO, TUBA4A, TUBB4B, TUFT1, TXLNA, TYMS, ULK1, USP20, VAMP2, VNN1, VTCN1, WASF1, WASHC4, WLS, WWC1, ZBTB18, ZDHHC11, ZIC1, ZNF395
